# ZINC6198410

Organism: Homo sapiens
Source: Enrichr library Proteomics Drug Atlas 2023
Set type: proteins whose abundance changes after treatment with a compound
Resource: https://www.nature.com/articles/s41587-022-01539-0

Up-regulated or higher (143):
- FSTL1 (follistatin like 1)
- NFYA (nuclear transcription factor Y subunit alpha)
- TPI1 (triosephosphate isomerase 1)
- RNF8 (ring finger protein 8)
- CCDC110 (coiled-coil domain containing 110)
- POTEI (POTE ankyrin domain family member I)
- B3GAT3 (beta-1,3-glucuronyltransferase 3)
- RPL3 (ribosomal protein L3)
- CCDC28A (coiled-coil domain containing 28A)
- ALK (ALK receptor tyrosine kinase)
- RPL14 (ribosomal protein L14)
- ZNF394 (zinc finger protein 394)
- BBS9 (Bardet-Biedl syndrome 9)
- ZNF664 (zinc finger protein 664)
- ERGIC2 (ERGIC and golgi 2)
- FKBP2 (FKBP prolyl isomerase 2)
- ADAP2 (ArfGAP with dual PH domains 2)
- RASSF3 (Ras association domain family member 3)
- SBSN (suprabasin)
- ALPK3 (alpha kinase 3)
- ABCB1 (ATP binding cassette subfamily B member 1)
- NFKBIE (NFKB inhibitor epsilon)
- SIRT3 (sirtuin 3)
- ZNF354B (zinc finger protein 354B)
- KLF13 (KLF transcription factor 13)
- STARD4 (StAR related lipid transfer domain containing 4)
- CST6 (cystatin E/M)
- RPA2 (replication protein A2)
- GART (phosphoribosylglycinamide formyltransferase, phosphoribosylglycinamide synthetase, phosphoribosylaminoimidazole synthetase)
- DNAH12 (dynein axonemal heavy chain 12)
- CPE (carboxypeptidase E)
- CDIPT (CDP-diacylglycerol--inositol 3-phosphatidyltransferase)
- CAPN6 (calpain 6)
- MANEA (mannosidase endo-alpha)
- MAF1 (MAF1 negative regulator of RNA polymerase III)
- LDHA (lactate dehydrogenase A)
- PHLDA1 (pleckstrin homology like domain family A member 1)
- WDR20 (WD repeat domain 20)
- PRMT8 (protein arginine methyltransferase 8)
- RUNDC1 (RUN domain containing 1)
- SQLE (squalene epoxidase)
- ZNF280B (zinc finger protein 280B)
- FKBP1A (FKBP prolyl isomerase 1A)
- SHANK2 (SH3 and multiple ankyrin repeat domains 2)
- MAP3K3 (mitogen-activated protein kinase kinase kinase 3)
- UST (uronyl 2-sulfotransferase)
- ZNF449 (zinc finger protein 449)
- NEMP2 (nuclear envelope integral membrane protein 2)
- EZH2 (enhancer of zeste 2 polycomb repressive complex 2 subunit)
- MAGEF1 (MAGE family member F1)
- DDX60L (DExD/H-box 60 like)
- TRAFD1 (TRAF-type zinc finger domain containing 1)
- ONECUT3 (one cut homeobox 3)
- BCLAF3 (BCLAF1 and THRAP3 family member 3)
- CKAP4 (cytoskeleton associated protein 4)
- NME6 (NME/NM23 nucleoside diphosphate kinase 6)
- B2M (beta-2-microglobulin)
- PHF1 (PHD finger protein 1)
- RBM42 (RNA binding motif protein 42)
- SMAD9 (SMAD family member 9)
- ZNF791 (zinc finger protein 791)
- MTHFD2L (methylenetetrahydrofolate dehydrogenase (NADP+ dependent) 2 like)
- LAMTOR3 (late endosomal/lysosomal adaptor, MAPK and MTOR activator 3)
- STOML1 (stomatin like 1)
- SBDS (SBDS ribosome maturation factor)
- MAP2K5 (mitogen-activated protein kinase kinase 5)
- CTSV (cathepsin V)
- ZDHHC9 (zDHHC palmitoyltransferase 9)
- DUOX1 (dual oxidase 1)
- SPTBN5 (spectrin beta, non-erythrocytic 5)
- GCNT1 (glucosaminyl (N-acetyl) transferase 1)
- ARHGAP21 (Rho GTPase activating protein 21)
- GALNT5 (polypeptide N-acetylgalactosaminyltransferase 5)
- ECI1 (enoyl-CoA delta isomerase 1)
- PLEKHG2 (pleckstrin homology and RhoGEF domain containing G2)
- ATIC (5-aminoimidazole-4-carboxamide ribonucleotide formyltransferase/IMP cyclohydrolase)
- ARHGDIB (Rho GDP dissociation inhibitor beta)
- RPS26 (ribosomal protein S26)
- BLM (BLM RecQ like helicase)
- GLS (glutaminase)
- GUK1 (guanylate kinase 1)
- SLC30A6 (solute carrier family 30 member 6)
- CAP1 (cyclase associated actin cytoskeleton regulatory protein 1)
- ZNF395 (zinc finger protein 395)
- AGAP1 (ArfGAP with GTPase domain, ankyrin repeat and PH domain 1)
- SLC3A2 (solute carrier family 3 member 2)
- ATG101 (autophagy related 101)
- EIF2B4 (eukaryotic translation initiation factor 2B subunit delta)
- DCDC1 (doublecortin domain containing 1)
- PPP2R1A (protein phosphatase 2 scaffold subunit Aalpha)
- MAP3K20 (mitogen-activated protein kinase kinase kinase 20)
- VPS37B (VPS37B subunit of ESCRT-I)
- KLK7 (kallikrein related peptidase 7)
- PEX1 (peroxisomal biogenesis factor 1)
- ARHGEF4 (Rho guanine nucleotide exchange factor 4)
- PRR5 (proline rich 5)
- ALDH1A2 (aldehyde dehydrogenase 1 family member A2)
- ELF4 (E74 like ETS transcription factor 4)
- ASIC1 (acid sensing ion channel subunit 1)
- TSN (translin)
- AP2M1 (adaptor related protein complex 2 subunit mu 1)
- CTSB (cathepsin B)
- PIGL (phosphatidylinositol glycan anchor biosynthesis class L)
- AZGP1 (alpha-2-glycoprotein 1, zinc-binding)
- CNN3 (calponin 3)
- PKM (pyruvate kinase M1/2)
- SLC25A6 (solute carrier family 25 member 6)
- NABP1 (nucleic acid binding protein 1)
- HECA (HECA ribonucleoprotein granule regulator)
- RPL26 (ribosomal protein L26)
- RNF17 (ring finger protein 17)
- IGFBP6 (insulin like growth factor binding protein 6)
- TKT (transketolase)
- SPOPL (speckle type BTB/POZ protein like)
- SDF2 (stromal cell derived factor 2)
- HYAL2 (hyaluronidase 2)
- CCT4 (chaperonin containing TCP1 subunit 4)
- RUVBL2 (RuvB like AAA ATPase 2)
- CYP4V2 (cytochrome P450 family 4 subfamily V member 2)
- DENND3 (DENN domain containing 3)
- TRIB3 (tribbles pseudokinase 3)
- RPS25 (ribosomal protein S25)
- ANXA6 (annexin A6)
- KIAA0753 (KIAA0753)
- MALSU1 (mitochondrial assembly of ribosomal large subunit 1)
- PPIA (peptidylprolyl isomerase A)
- IL6ST (interleukin 6 cytokine family signal transducer)
- GPATCH2L (G-patch domain containing 2 like)
- BZW1 (basic leucine zipper and W2 domains 1)
- POLR2J (RNA polymerase II subunit J)
- LRRCC1 (leucine rich repeat and coiled-coil centrosomal protein 1)
- SERF2 (small EDRK-rich factor 2)
- RPL36AL (ribosomal protein L36a like)
- TMEM64 (transmembrane protein 64)
- FLNA (filamin A)
- FAT4 (FAT atypical cadherin 4)
- RPL23A (ribosomal protein L23a)
- YBX3 (Y-box binding protein 3)
- TFAP4 (transcription factor AP-4)
- MSANTD4 (Myb/SANT DNA binding domain containing 4 with coiled-coils)
- METAP2 (methionyl aminopeptidase 2)
- ZNF696 (zinc finger protein 696)
- SLC30A3 (solute carrier family 30 member 3)

Down-regulated or lower (145):
- ABCA13 (ATP binding cassette subfamily A member 13)
- ACSL6 (acyl-CoA synthetase long chain family member 6)
- ADAM22 (ADAM metallopeptidase domain 22)
- ADGRF1 (adhesion G protein-coupled receptor F1)
- ADSS1 (adenylosuccinate synthase 1)
- AKAP6 (A-kinase anchoring protein 6)
- ALG14 (ALG14 UDP-N-acetylglucosaminyltransferase subunit)
- ANKRD16 (ankyrin repeat domain 16)
- ANKRD26 (ankyrin repeat domain 26)
- AOC1 (amine oxidase copper containing 1)
- AP1S3 (adaptor related protein complex 1 subunit sigma 3)
- ATMIN (ATM interactor)
- ATP1B3 (ATPase Na+/K+ transporting subunit beta 3)
- BAIAP2 (BAR/IMD domain containing adaptor protein 2)
- BBS10 (Bardet-Biedl syndrome 10)
- BCAS2 (BCAS2 pre-mRNA processing factor)
- BCKDHA (branched chain keto acid dehydrogenase E1 subunit alpha)
- BCOR (BCL6 corepressor)
- BMP4 (bone morphogenetic protein 4)
- BOLA1 (bolA family member 1)
- BORCS6 (BLOC-1 related complex subunit 6)
- C2CD2L (C2CD2 like)
- CALD1 (caldesmon 1)
- CASP10 (caspase 10)
- CC2D2A (coiled-coil and C2 domain containing 2A)
- CCDC66 (coiled-coil domain containing 66)
- CCN2 (cellular communication network factor 2)
- CD82 (CD82 molecule)
- CERS5 (ceramide synthase 5)
- CLN8 (CLN8 transmembrane ER and ERGIC protein)
- CLTB (clathrin light chain B)
- CMC1 (C-X9-C motif containing 1)
- COMMD3-BMI1 (COMMD3-BMI1 readthrough)
- COQ10B (coenzyme Q10B)
- CSNK1G1 (casein kinase 1 gamma 1)
- CYTH3 (cytohesin 3)
- DDX46 (DEAD-box helicase 46)
- DERPC (DERPC proline and glycine rich nuclear protein)
- DNAH8 (dynein axonemal heavy chain 8)
- DOCK3 (dedicator of cytokinesis 3)
- DOLPP1 (dolichyldiphosphatase 1)
- DRC4 (dynein regulatory complex subunit 4)
- E4F1 (E4F transcription factor 1)
- EIF5A2 (eukaryotic translation initiation factor 5A2)
- ENO1 (enolase 1)
- EPDR1 (ependymin related 1)
- ETNK2 (ethanolamine kinase 2)
- EYS (EGF-like photoreceptor maintenance factor)
- FBLL1 (fibrillarin like rRNA 2'-O-methyltransferase 1)
- FBXL3 (F-box and leucine rich repeat protein 3)
- FGFRL1 (fibroblast growth factor receptor like 1)
- FMNL3 (formin like 3)
- FOXJ3 (forkhead box J3)
- GPR161 (G protein-coupled receptor 161)
- GTF2IRD1 (GTF2I repeat domain containing 1)
- H3C1 (H3 clustered histone 1)
- HDDC3 (HD domain containing 3)
- HEXIM2 (HEXIM P-TEFb complex subunit 2)
- HMGCR (3-hydroxy-3-methylglutaryl-CoA reductase)
- HNRNPU (heterogeneous nuclear ribonucleoprotein U)
- HOXA7 (homeobox A7)
- HPS4 (HPS4 biogenesis of lysosomal organelles complex 3 subunit 2)
- HSBP1 (heat shock factor binding protein 1)
- HSPH1 (heat shock protein family H (Hsp110) member 1)
- KCTD21 (potassium channel tetramerization domain containing 21)
- KIF26A (kinesin family member 26A)
- KMT2B (lysine methyltransferase 2B)
- KMT2C (lysine methyltransferase 2C)
- MAST3 (microtubule associated serine/threonine kinase 3)
- MAZ (MYC associated zinc finger protein)
- MED28 (mediator complex subunit 28)
- METTL25 (methyltransferase like 25)
- MIB2 (MIB E3 ubiquitin protein ligase 2)
- MICB (MHC class I polypeptide-related sequence B)
- MIEF2 (mitochondrial elongation factor 2)
- MIMS1 (mitochondrial inner membrane structural 1)
- MT1X (metallothionein 1X)
- MTERF2 (mitochondrial transcription termination factor 2)
- MTF1 (metal regulatory transcription factor 1)
- MYH6 (myosin heavy chain 6)
- MYO15B (myosin XVB)
- NCKAP5L (NCK associated protein 5 like)
- NFKBIA (NFKB inhibitor alpha)
- NKAPD1 (NKAP domain containing 1)
- NOL3 (nucleolar protein 3)
- NOTCH3 (notch receptor 3)
- NPEPL1 (aminopeptidase like 1)
- NPHP1 (nephrocystin 1)
- PACSIN1 (protein kinase C and casein kinase substrate in neurons 1)
- PHC1 (polyhomeotic homolog 1)
- PHYKPL (5-phosphohydroxy-L-lysine phospho-lyase)
- PIP (prolactin induced protein)
- PLEKHJ1 (pleckstrin homology domain containing J1)
- POLR1D (RNA polymerase I and III subunit D)
- PON3 (paraoxonase 3)
- PRDM16 (PR/SET domain 16)
- PREX1 (phosphatidylinositol-3,4,5-trisphosphate dependent Rac exchange factor 1)
- PRR3 (proline rich 3)
- PTMA (prothymosin alpha)
- PVR (PVR cell adhesion molecule)
- RAD23A (RAD23 nucleotide excision repair protein A)
- RNF138 (ring finger protein 138)
- RNF166 (ring finger protein 166)
- ROR1 (ROR family WNT receptor 1)
- RPP21 (ribonuclease P subunit p21)
- RWDD2A (RWD domain containing 2A)
- SARDH (sarcosine dehydrogenase)
- SEMA3A (semaphorin 3A)
- SHPRH (SNF2 histone linker PHD RING helicase)
- SIGIRR (single Ig and TIR domain containing)
- SLC25A52 (solute carrier family 25 member 52)
- SLC4A3 (solute carrier family 4 member 3)
- SNRPF (small nuclear ribonucleoprotein polypeptide F)
- SRD5A3 (steroid 5 alpha-reductase 3)
- STK17A (serine/threonine kinase 17a)
- SUPT7L (SPT7 like, STAGA complex subunit gamma)
- SYNGR2 (synaptogyrin 2)
- SYTL2 (synaptotagmin like 2)
- SYVN1 (synoviolin 1)
- TAPT1 (transmembrane anterior posterior transformation 1)
- TBPL2 (TATA-box binding protein like 2)
- TDG (thymine DNA glycosylase)
- TENT4B (terminal nucleotidyltransferase 4B)
- TFG (trafficking from ER to golgi regulator)
- TMEM51 (transmembrane protein 51)
- TMOD1 (tropomodulin 1)
- TNNC2 (troponin C2, fast skeletal type)
- TSC22D2 (TSC22 domain family member 2)
- TUB (TUB bipartite transcription factor)
- TULP3 (TUB like protein 3)
- VCF1 (VCP nuclear cofactor family member 1)
- VEZF1 (vascular endothelial zinc finger 1)
- YAP1 (Yes1 associated transcriptional regulator)
- ZDHHC8 (zDHHC palmitoyltransferase 8)
- ZFHX4 (zinc finger homeobox 4)
- ZMYM6 (zinc finger MYM-type containing 6)
- ZNF189 (zinc finger protein 189)
- ZNF22 (zinc finger protein 22)
- ZNF410 (zinc finger protein 410)
- ZNF445 (zinc finger protein 445)
- ZNF652 (zinc finger protein 652)
- ZNF670 (zinc finger protein 670)
- ZNF691 (zinc finger protein 691)
- ZNF799 (zinc finger protein 799)
- ZNRF1 (zinc and ring finger 1)
